Set: CPC006 VCAP 24H-ursolic acid-70.07
Species: Homo sapiens
Database: Enrichr library LINCS L1000 Chem Pert
Set type: genes differentially expressed after treatment with a drug or compound
Resource: https://clue.io/

Up-regulated or higher (73):
- ADH5 (alcohol dehydrogenase 5 (class III), chi polypeptide)
- ADK (adenosine kinase)
- AGL (amylo-alpha-1,6-glucosidase and 4-alpha-glucanotransferase)
- AK2 (adenylate kinase 2)
- AKR1C3 (aldo-keto reductase family 1 member C3)
- AKT1 (AKT serine/threonine kinase 1)
- ALG8 (ALG8 alpha-1,3-glucosyltransferase)
- ALMS1 (ALMS1 centrosome and basal body associated protein)
- ANKRD12 (ankyrin repeat domain 12)
- AP1S2 (adaptor related protein complex 1 subunit sigma 2)
- APOE (apolipoprotein E)
- ARHGAP28 (Rho GTPase activating protein 28)
- ARID5B (AT-rich interaction domain 5B)
- ARL4D (ARF like GTPase 4D)
- BATF (basic leucine zipper ATF-like transcription factor)
- BTF3P11 (basic transcription factor 3 pseudogene 11)
- CA12 (carbonic anhydrase 12)
- CBFA2T2 (CBFA2/RUNX1 partner transcriptional co-repressor 2)
- CBLL1 (Cbl proto-oncogene like 1)
- CD81 (CD81 molecule)
- CDK2 (cyclin dependent kinase 2)
- CDKN2D (cyclin dependent kinase inhibitor 2D)
- CHRDL1 (chordin like 1)
- CIZ1 (CDKN1A interacting zinc finger protein 1)
- CLEC16A (C-type lectin domain containing 16A)
- CLPX (caseinolytic mitochondrial matrix peptidase chaperone subunit X)
- CLTA (clathrin light chain A)
- COCH (cochlin)
- CRISP1 (cysteine rich secretory protein 1)
- CTTN (cortactin)
- DBH (dopamine beta-hydroxylase)
- DCUN1D4 (defective in cullin neddylation 1 domain containing 4)
- DICER1 (dicer 1, ribonuclease III)
- DLGAP1 (DLG associated protein 1)
- DLGAP4 (DLG associated protein 4)
- DNAJC9 (DnaJ heat shock protein family (Hsp40) member C9)
- DNMT3L (DNA methyltransferase 3 like)
- DSG2 (desmoglein 2)
- EP300 (EP300 lysine acetyltransferase)
- EP400 (E1A binding protein p400)
- EPS8 (EGFR pathway substrate 8, signaling adaptor)
- GAPDH (glyceraldehyde-3-phosphate dehydrogenase)
- GNB5 (G protein subunit beta 5)
- GPR12 (G protein-coupled receptor 12)
- HOMER2 (homer scaffold protein 2)
- ITGA8 (integrin subunit alpha 8)
- ITGB3 (integrin subunit beta 3)
- KARS1 (lysyl-tRNA synthetase 1)
- KAT7 (lysine acetyltransferase 7)
- KHDRBS3 (KH RNA binding domain containing, signal transduction associated 3)
- LOXL1 (lysyl oxidase like 1)
- LRP3 (LDL receptor related protein 3)
- MVB12B (multivesicular body subunit 12B)
- NAXD (NAD(P)HX dehydratase)
- NOTCH1 (notch receptor 1)
- NPBWR2 (neuropeptides B and W receptor 2)
- NPRL3 (NPR3 like, GATOR1 complex subunit)
- NR2F6 (nuclear receptor subfamily 2 group F member 6)
- NRG1 (neuregulin 1)
- PMPCA (peptidase, mitochondrial processing subunit alpha)
- PPFIBP1 (PPFIB scaffold protein 1)
- PPP2R5D (protein phosphatase 2 regulatory subunit B'delta)
- PRY (PTPN13 like Y-linked)
- PTK2B (protein tyrosine kinase 2 beta)
- REEP4 (receptor accessory protein 4)
- SKIC2 (SKI2 subunit of superkiller complex)
- SORBS3 (sorbin and SH3 domain containing 3)
- SPAG7 (sperm associated antigen 7)
- ST3GAL6 (ST3 beta-galactoside alpha-2,3-sialyltransferase 6)
- SYK (spleen associated tyrosine kinase)
- TAPBPL (TAP binding protein like)
- XBP1 (X-box binding protein 1)
- XK (X-linked Kx blood group antigen, Kell and VPS13A binding protein)

Down-regulated or lower (16):
ARMH3 CAMK2A COPB2 EHBP1 EVA1B ILK KYAT3 NMT1 QTGAL ZNF783 ZNF79 ZNHIT2 ZNHIT3 ZNHIT6 ZSCAN12 ZYX
